Organism: Homo sapiens
Source: Enrichr library LINCS L1000 Chem Pert
Set type: genes differentially expressed after treatment with a drug or compound
Resource: https://clue.io/

Up-regulated or higher (110):
ACTG1 ADRA1A AIMP2 AKR1B1 ALG12 ANKRA2 AP1M2 AQP1 ARHGEF9 ARIH1 ASXL2 ATP11A ATP2B1 ATXN2L B4GALT4 BATF BLVRB BRCA1 CA4 CACNG4 CACNG5 CALU CAPZA2 CARMIL1 CBX3
CCL18 CCL5 CCNB1 CCR9 CD86 CDC40 CEP131 CEP72 CFH CFLAR CGREF1 CH25H CHD8 CHRNA9 CLDN15 CLDN7 CLEC2B CLN8 COL10A1 CREB1 CYLD DDIT4 DDX28 DDX3Y DHRS7
DKK3 DLEC1 DMD DNAH6 DPM2 DPYSL3 EHMT1 EIF4E2 EMSY EPOR ERG ERVMER34-1 FAM13A FAM149B1 FGF20 FGF5 FOXN3 GAA GAS2 HCN2 HDAC6 HEBP1 HERPUD1 HLF HLTF
HNRNPAB HOXA1 HRC HSD17B11 HSPG2 HTR5A IKBKB IKBKE JPT2 KDELR2 KIF5C LRRC14 MMP1 MVB12B NALF1 NEMP1 NOX4 NR0B1 NTRK2 PKLR PNMA2 PPARG PRELP REEP5 RNH1
SH3BP5 SLC14A2 SLC5A6 SNHG32 SPAG7 TP53 UTP14A VGLL4 YJU2 YRDC

Down-regulated or lower (49):
ECPAS DHX38 RAB11FIP2 HSPA1A AKR1C1 ADGRB3 SRGN GALNT10 BCAT2 CASKIN2 ARTN ZNF83 CYP4A11 DPT SERPINB3 FRZB CMPK1 CDK13 CREBBP FLT1 KIAA0319L TOP2A FEZ2 ANK2 DOCK9
PLP1 CCL22 EPB41L1 COPB2 ICAM3 ATP2C1 RNASEH2A DNAH3 SLC38A6 ERG PLXDC1 ATP6V0E1 CRYZ SRC BAIAP3 CPNE3 CD3E AGPAT1 ABR ADI1 LDLRAP1 TGM2 WSB1 CCNC

Gene set: CPC018 HEPG2 6H-mebendazole-10.0
